Organism: Homo sapiens
Source: Enrichr library MCF7 Perturbations from GEO
Set type: genes differentially expressed in MCF7 cells after a perturbation
Resource: http://www.ncbi.nlm.nih.gov/geo/

Up-regulated or higher (389):
A4GALT, ABLIM3, ACP6, ADGRG6, ADM, ADNP2, ADORA2B, AGR2, AMD1, AMY1C, ANO8, ANP32A, ANXA1, AQP3, ARAP2, ARHGAP12, ARHGAP21, ARHGEF2, ARL14, ARMC7, ASPHD2, ATG101, ATP1B1, ATP2B1, ATP2B1-AS1,
AUP1, B4GALT1, BAIAP2L1, BHLHE40, BMP7, BOK, BTG3, C1QL4, CACFD1, CALHM2, CAMSAP1, CARD10, CASP9, CAVIN1, CBLB, CCDC120, CCDC83, CCDC89, CCN1, CCN2, CCNA1, CCND1, CCNF, CCNYL1, CDC34,
CDC42EP1, CDC42EP2, CDK12, CEACAM1, CEBPA, CEBPB, CELSR2, CEMIP, CENPV, CGB2, CHST15, CLCF1, CLDN1, CLDN4, CORO1A, CORO1C, CPLX1, CPXM1, CROT, CTDSPL, CTNNAL1, CXCR4, CYP24A1, CYSRT1, DCUN1D3,
DDX21, DDX47, DEGS1, DIO3, DKK1, DNAJC22, DOK7, DRP2, DUSP14, DUSP16, DUSP4, DUSP5, EDN1, EGLN3, EGR1, EGR2, ELK1, ELL2, EML4, EPHA2, EPOP, ERO1A, ERRFI1, ETS2, F2RL1,
FAM107B, FAM131A, FAM89A, FERMT2, FHL2, FHL3, FJX1, FKBP5, FNDC3B, FOS, FOSB, FOSL1, FOXC1, FOXD1, FOXO1, FOXQ1, FUT8-AS1, GAGE12H, GAL, GDF15, GJB2, GNPNAT1, GPKOW, GPR137C, GPR87,
GPRC5A, GPRIN1, GRAMD2B, GRB10, HBEGF, HNRNPF, HOMER1, HSPE1, HTR3C, ID4, IDI1, IER3, IFNGR2, IGF1R, IGF2BP2, IL27RA, INPP1, IQCC, IRF2BP2, IRF5, IRX2, ISG20, ITGA2, ITGAV, JAG1,
JARID2, KBTBD11, KCNF1, KCTD11, KCTD13, KCTD15, KCTD17, KDM6B, KIAA0513, KISS1R, KLF13, KLF4, KLF6, KLK6, KREMEN2, KRT80, LGALS16, LHFPL2, LINC01396, LOC441666, LOC729950, LONRF2, LONRF3, LOXL4, LRATD2,
LRFN4, LRRC3, LRRC8B, LYLDT1, LYPD1, LYSMD2, MALL, MANCR, MAP3K5, MAP4K3, MAP6D1, MAT2A, MBOAT4, MCL1, MEX3D, MID1IP1, MIDN, MIR1470, MIR15B, MIR181A1, MIR21, MIR376C, MIR503HG, MIR611, MIR614,
MIR638, MOB3C, MRTFA, MSI1, MYADM, MYB, MYC, MYEOV, MYO10, NAB1, NAB2, NDUFAF4, NFKBIE, NIPAL1, NOC3L, NOP16, NOS1, NPAS1, NPC1, NUCB2, NUMBL, NUP35, ODAD2, OR2Y1, OR4S1,
OR6Y1, OTULINL, OXTR, PALLD, PALS2, PAQR7, PAWR, PAX9, PBDC1, PDE4A, PDK4, PDLIM5, PHLDA1, PHLDA2, PIM1, PIM2, PISD, PLEKHO1, PLK2, PMEPA1, PPARG, PPME1, PRAG1, PRDM12, PRNP,
PRR7, PRSS22, PSAPL1, PSD, PTGER2, PTPRE, PTRH2, RAB31, RAB7B, RASD1, RASEF, RASGEF1A, RBM38, RBMS1, RBPMS2, RGCC, RGS2, RGS22, RIT2, RNF148, RNFT1, RPF2, RPL23, RPS8, RRP12,
RTL6, S100A6, S1PR3, SAMD8, SAMD9, SARS1, SEC14L2, SEL1L3, SEMA3B, SEMA4F, SERPINA3, SERPINB8, SERTAD1, SERTAD2, SFPQ, SGMS2, SHH, SHISA2, SIPA1L2, SLC10A3, SLC16A5, SLC16A9, SLC25A17, SLC41A2, SLC45A3,
SLC4A7, SLC7A1, SLC7A11, SLC7A5, SLCO4C1, SMAD3, SMCO4, SNAPC2, SNAR-A1, SNHG10, SNORA27, SNORA50C, SNORD2, SOCS1, SOWAHC, SOX21, SOX8, SOX9, SPATA2L, SPHK1, SPIRE1, SPIRE2, SPOCD1, SPOCK1, SPOCK3,
SPRED1, SPRED2, SPRR2B, SRF, SRGAP1, SRXN1, ST3GAL1, ST6GALNAC2, ST7-OT4, STAMBPL1, STMN3, STX3, SYBU, SYT12, TAF11, TBX21, TCIM, TELO2, TES, TEX10, TFF1, TFPI2, THBD, THBS1, TIMP3,
TMEM158, TMEM200A, TMEM51, TMT1B, TNFRSF11B, TNFRSF12A, TNFRSF21, TOP1P2, TP63, TRA2B, TRIB1, TRIB2, TRIM16L, TRIM47, TUBB2A, TUBB6, TXNRD1, UBALD1, UBALD2, UBQLN3, UCK2, UGDH, USP12, UTP4, VASN,
VRK2, WWTR1, ZBTB35, ZBTB46, ZBTB8A, ZCCHC12, ZFAND2A, ZFP57, ZNF143, ZNF562, ZNF750, ZSWIM4, ZSWIM6, ZYX

Down-regulated or lower (211):
SIRT4, ZMYND8, BCAS1, AVPR1B, ANKRD50, PSCA, IFI6, IFIH1, ANKRD34B, MIR885, MIR374A, DORIP1, IGSF23, TBC1D9, OR10J5, ORC5, CPB1, METTL25, ASF1A, ITPR1, SACK1B, TANC1, ZMIZ1, PARP16, OR6W1P,
HCAR1, POLG2, IFI27, SPHK2, MOAP1, CENPQ, CAMTA2, PLEKHS1, HTT, FANCE, KCNJ8, TENT5B, SERPINB12, ASAP3, GRHL2, IRF8, KLHDC2, SNORA51, ID3, KBTBD7, MECP2, ABCA1, RSF1, EID2, CNGB3,
RCOR3, FAM221A, PDXK, H2AC25, KLHL20, PPP1R3C, CLMB, ARID3A, SLC2A12, CLASP1, TEDC2, PPFIBP2, HEXIM2, CGN, BTG2, ATP1A1-AS1, GABRA3, ID2, MIR221, KIF7, NBN, TRIB3, DHRS13, ACACB, SLC16A6,
SOX2, FADS6, RGL1, SLC11A2, CDKN2B, KCTD18, SKIDA1, ARL6IP5, DEK, OR6C70, RIN2, RNF43, PPM1H, CHD6, POLR3B, CA5B, MIR384, EPDR1, WFS1, MIR450B, SNORD12C, EFNA1, GPR50, TFAP4, CCDC9B,
TEKT1, IFFO2, CCNG2, TMEM65, SNX3, WASF3, IRF2BPL, FZD4, ZBED8, SNORD114-4, TBCEL, MDH1B, CSTF2T, MTRFR, PARP10, PWWP2A, ARL5C, CLEC4M, INAVA, ARMCX1, GRID1, MAFB, DPY19L2, KIDINS220, CLPS,
CYP1A1, PIK3R3, FGD3, SLC31A2, KHDC4, MIR553, CAMK2G, GPAM, SAC3D1, CARD8, GNE, NCOR1, SLC47A1, ZFHX3, TTC16, SH3RF2, TRIM24, B3GNT1, NKX3-2, HSF2, ADCK5, PCMTD1, RAB20, GOLPH3L, SRCAP,
FAHD2CP, MTMR4, ATXN8OS, MCPH1, ZFP2, FRAT2, TNS3, SASH1, P2RY6, MIR1915HG, SMAD6, AFAP1L2, CFAP47, SLC13A4, ACTG2, FAM217B, SPG11, OVGP1, MESP1, DOK1, PLEKHF1, AASDHPPT, RTN4RL1, SLC16A11, PPM1D,
ING4, PPP1R3D, RN7SK, PRR15L, PWWP3B, ZHX3, TOM1L1, GJB7, H2BC8, C12orf76, SHLD2, CASTOR1, RBBP8NL, PALS1, RNF144B, KPNB1, AQP11, EPN3, C1QTNF7, TSC22D3, TCHHL1, RRAGC, FABP12, CDH18, OVOL2,
REV3L, SLC25A12, TXNIP, CMTM2, ANKRD37, TENT5C, SUOX, CIART, FZD2, ACTRT3, EPOR

Set: 100ng/mL EGF 3 hrs GSE39417 mcf7:484
Study: GSE39417
